Gene list: CPC006 HT29 24H-bms-536924-11.1
Species: Homo sapiens
Database: Enrichr library LINCS L1000 Chem Pert
Set type: genes differentially expressed after treatment with a drug or compound
Resource: https://clue.io/

Up-regulated or higher (156):
ABCB4, ABI2, ACSL1, ACTG1, ADA, ADCY3, ADCY9, ADSL, AKR1C3, ALDH1L1, ALDH9A1, ALOX5AP, ANXA2P1, ANXA2P2, AP2B1, APMAP, APOE, ATF2, ATP6V0E1, BABAM2, BAIAP3, BCL7C, BEX4, BIRC2, BRD3OS,
CALD1, CAPN1, CAPN10, CAPN9, CASP6, CAV2, CBLL1, CCHCR1, CCNA2, CCND2, CDC14A, CDC45, CDC5L, CDKN2A, CEP104, CEP76, CLDND1, CLEC1B, CLEC4A, CNPPD1, COMMD4, CPD, CRH, CRYZ, CTSL,
CXCL5, CYP2E1, DCAF11, DMRT1, DNAH6, DNAJC6, DST, DSTNP2, DTX2, DUSP22, EBP, EFCAB11, EI24, EIF1AX, EIF4G3, EPAS1, EPRS1, ESM1, ETV2, EXD3, EYA2, FAM182B, FAM53C, FBLN1, FERMT2,
FOSL2, FRYL, FUBP1, FZD9, GATA1, GET3, GFI1, GNL3L, GRIN1, GRM1, GTF2H3, H2BC8, H3C3, HCCS, HEG1, HERC5, HEXB, HIGD1B, HIGD2A, HK1, HLA-DRA, HSPA1L, IDUA, IFNGR1, IFNW1,
IFT122, IKZF4, INF2, INPP5D, IRS4, ISYNA1, ITGA2B, ITGB5, ITPR1, JPT2, KCTD7, LHCGR, LINC03124, LMO4, MAPKBP1, MLEC, MPC2, NEU2, NOP14-AS1, NPAS1, NPAS2, NPHP4, NR4A3, NTRK2, PCLAF,
PHKA1, PKP3, PLCE1, PLPBP, PNP, PPFIBP2, PRNP, PROM1, PTGDR, PTPRO, QKI, RAD50, RAP1GAP, RTN3, SDHAF3, SPAG7, STK10, SYNE2, TAF1A, TAX1BP1, TBC1D1, TCP11L1, TCTA, TJAP1, TM9SF1,
TMEM230, TRIM13, TSKU, WSB1, ZNHIT2, ZWINT

Down-regulated or lower (299):
AAK1, ABHD2, ACOT13, ACSBG1, ACTA1, ACTB, ACTR5, ADAM3A, ADAM5, ADCY1, ADGRE3, ADRA1A, ADRB1, ADRB2, AGGF1, AIF1, ALAD, ALDOB, ALOX12, ALOX12B, AMBRA1, AMD1, AMH, AMZ2, ANK3,
ANKHD1, ANKLE2, ANKRD36BP2, ANKRD55, ANXA2, ANXA3, ANXA5, AP4S1, APBB2, APC2, APOC2, APP, ARAP3, ARF1, ARHGAP25, ARHGAP26, ARID5A, ARIH2, ARL1, ARL6IP1, ARMC8, ARMCX5, ARSB, ASAP3, ASB1,
ASF1A, ASNS, ASTN1, ASXL1, ATG2B, ATG4B, ATP2C1, ATP4A, ATP5F1C, ATP5MJ, ATP6V1D, ATP7A, ATP8B4, AURKA, B4GALT4, BACH1, BCAT1, BCL6, BDH1, BDH2, BMP1, BMPR2, BOP1, BPI, BTD,
BUB1B, BZW1, C7, CABIN1, CALU, CCNF, CCPG1, CCR10, CCT5, CD2, CD47, CD59, CD7, CD84, CD86, CDC123, CDC14A, CDC16, CDH18, CDK2, CDKL5, CEACAM21, CENPA, CEP83, CES3,
CETP, CHD9, CHI3L1, CHI3L2, CHMP6, CHRNA4, CHST3, CIAO3, CLDN9, CLPTM1, CNIH1, CNTRL, COBLL1, COL4A6, COL5A1, COX5B, CPNE6, CR2, CREBZF, CRK, CRYAB, CSRNP2, CSRP2, CTTN, CYB5R3,
CYP2C9, CYP2D6, DAXX, DBN1, DCAKD, DDOST, DDX6, DEGS1, DEPDC5, DGKA, DICER1, DLEC1, DNAI1, DNAJC9, DNAL4, DOT1L, DPP6, DSCC1, DTNA, DTNB, DUSP3, E2F3, EDDM3B, EED, EFHC1,
EGFL6, EGFR, EGR1, EHMT1, EIF3H, EIF4EBP1, ELF5, ELOVL5, EMP1, EPO, EPS8L2, ESRRA, ESS2, ETV4, EXOC7, EXOSC4, EXTL3, FADS3, FAM149B1, FAM215A, FASLG, FBXO9, FERMT2, FGF18, FGFR2,
FIRRM, FKBP6, FLNB, FOLH1, FOLR2, FOXO1, FPGT, FRAT2, FUBP1, FXYD3, GABPB1, GABRG2, GAD1, GART, GAS7, GBP1, GDF2, GDI2, GFI1B, GFRA2, GGTLC2, GIP, GK, GMIP, GMPR2,
GNAI1, GNAS, GNB3, GNPDA1, GOLGA7, GPER1, GPR25, GPX7, GRAMD4, GRIA3, GRN, GTF2A1, GTF2H4, GTPBP4, GUCY1A2, H2AC6, H2AC8, H2BC5, H2BC9, HAL, HAMP, HFE, HIF1AN, HLA-DRA, HMGCR,
HMGCS1, HNRNPC, HOXC4, HPX, HROB, HSF1, HTATSF1, IFNA2, IKBKE, IL1B, INAVA, JMJD6, KHDC4, KIF14, LAGE3, LDAH, LHX1, LINC00652, LPGAT1, LSR, MRM2, MRPL19, MYL9, NCK2, NENF,
NGRN, NPC1, NR1H2, NRAS, NUP133, OXCT1, PAICS, PIP4K2B, PRKACA, PRKACB, PRKCD, PRR15L, PSME2, PTPRC, QTMAN, RALA, RBM6, RFX5, RPL39L, RPN1, RRP8, SACK1E, SESN1, SH3BP5, SINHCAF,
SLC2A6, SLC37A4, SMC4, SMNDC1, SPX, STAT5B, TENT4A, TENT5A, TFDP1, TGFBR2, TIMM17B, TMEM242, TNIP1, TRAM2, TXNL4B, UBE3B, UBE3C, URI1, XPO7, ZC2HC1C, ZMYM2, ZNF821, ZNF862, ZNF91
